Organism: Homo sapiens
Source: Enrichr library LINCS L1000 Chem Pert Consensus Sigs
Set type: genes differentially expressed after treatment with a drug or compound
Resource: https://maayanlab.cloud/sigcom-lincs/#/Download

Up-regulated or higher (246):
WT1 APOA1 VLDLR RAB25 APLP2 LDLR KRT2 ZNF83 LAMP5 PEA15 MYOF IL20RA NRP1 MSMO1 AMIGO2 RGCC CRYBG1 EMX2 EMP1 CEACAM6 CTSH DENND4C FXYD3 REEP1 STAR
DPYSL2 CEACAM5 RPIA REL GNLY ZNF551 AMMECR1 PERP CSTA FOLR1 MEIS1 CRISP3 CHST15 NEDD9 MAP7 NTS GZMH SNTB1 FGF13 ARHGDIB ITGB2 LMO2 EHF UBE2A ZNF91
MAP3K5 CRK EIF5A RHOH ANXA3 KLK5 FLG CANX MPHOSPH8 AUTS2 TNFRSF21 GALNT3 HBB ENC1 RASSF2 PHLDA1 TUBGCP4 HOPX CDC42EP3 BAZ1A NEBL TSPAN5 PLK2 HMGB3 RPS6KA1
CD84 SPINK5 ECHDC1 SERPINB2 PRKCQ ALDH5A1 MALL KPNA2 PLK1 CDH1 BANK1 STX3 AZGP1 ZNF586 ITGA6 RBMX CYP24A1 TRIM29 ZDHHC6 PSMB9 DSG1 SCEL ARHGAP29 IMPA2 ACTA1
ADAMTS5 TUBD1 ARHGEF3 IRF8 EXOC5 OGT ZNF430 ZBED2 TLE4 CDC25B DPYSL3 CEP55 KLK6 KRT23 CD69 GADD45A SRSF7 MAGT1 IRAK1 PODXL HSPH1 SCGB2A2 APOA2 OSBPL11 RBMS1
INAVA ZSCAN31 KANK1 TLR4 DNAJB1 DHCR7 S100A8 GPRC5B PPP4R3A CNPY3 MRS2 DKK1 OSBPL3 SLC38A2 FYB1 MNDA MUC16 RNASE2 LDB2 FAM107A CENPE MACF1 TLR1 NPIPB3 GPR37
PSAT1 SH3YL1 P2RX5 MID1 S100A10 KLK10 CXCR2 ECT2 GPR65 HACD2 B3GNT2 S100A12 TPM4 BST1 NETO2 HPGD MEA1 CHORDC1 S100A9 MB SERPINA1 AQP3 RND3 PTGER2 KRT81
TACSTD2 BBOX1 ANXA1 GDF15 CXCL5 YBX3 PDIA6 CALML5 B3GALNT1 SPRY2 GASK1B KCTD12 TAX1BP3 NKG7 TRIB2 RALGPS2 RPL10 STMN1 RESF1 CX3CR1 CXADR IKZF1 IFI16 GLIPR1 KLRK1
LAT2 KLRF1 TSPYL5 PDZK1IP1 QPCT KLF6 ZNF117 KLK11 KRT19 TSPAN8 KRT7 FABP7 CEACAM1 ME2 MGAT4A DSP PRR15L SLC1A3 SCGB1D2 HACD3 ID4 SLC15A2 KLK7 QRSL1 MYBL1
CKS2 GABRP ABLIM1 DTX4 PDZK1 TFF3 TCTA LILRA2 IL1RN TIMM9 CLIC5 CYP4B1 KLK8 ADAT1 FABP5 HSPB8 SLC7A5 SKAP2 MYBPC1 TFRC SLC27A2

Down-regulated or lower (248):
ABAT, ABCC1, ABCF3, ACAN, ACKR3, ACP2, ACP5, ADH1C, AKAP12, AKR1C1, AKR1C2, ANGPTL2, ANXA6, ARHGEF40, ARMCX2, ASB13, ASPN, ATP2B1, ATP5F1E, ATP5MC2, ATP9A, AXL, BBX, BGN, BST2,
C1QTNF1, C1R, C1S, CAMKK2, CASP10, CCL19, CCP110, CD27, CEACAM7, CHGA, CKB, COL11A1, COL16A1, COL2A1, COL5A1, COL6A1, COL6A2, COL7A1, COL9A1, COL9A2, COL9A3, COMP, CPNE1, CPT1A, CRBN,
CRELD2, CRISPLD2, CTH, CTSK, CTSZ, CXCL13, CYP2C9, DDR2, DLST, EFNA1, ELN, ELOVL5, EML2, ENPP1, EPHB2, EYA1, FAM117A, FAM222B, FBLN1, FBXO11, FCGBP, FEZ1, FGFR1, FKBP10, FKBP11,
GAL, GCH1, GNAI1, GOLGA8H, GPA33, GPR137B, GPX4, GSTM3, HAS1, HLA-DMA, HMOX1, HNRNPA0, HPRT1, HSD11B1, HTRA1, ICAM1, IFITM1, IL6, IRF4, ISYNA1, JCHAIN, JUNB, KDM5A, KIF1A, KLF9,
KLHL21, LAMB1, LGALS1, LGALS3BP, LRP1, LRRC15, LTBP3, LTBP4, LUM, MAFB, MAGEA1, MAGEA12, MAGEA3, MAGEA6, MAN2B1, MAOA, MAPKBP1, MCOLN1, MFAP2, MFAP4, MICALL2, MLF1, MS4A12, MT1E, MT1F,
MT1G, MT1H, MT1HL1, MT1M, MUC2, MUC4, MXRA5, MXRA8, MYO1D, NANS, NDFIP1, NEFH, NELL1, NLRP2, NME3, NMU, NPTX2, NSMF, OLFM1, OLFM4, P3H1, PAN2, PCGF2, PCOLCE, PDCD4,
PDGFRA, PDIA3, PDLIM4, PENK, PEX16, PHF20, PLA1A, PLA2G2A, PLCG1, PLD3, PLSCR3, PLTP, POLD4, PRKACB, PRKAR2B, PRSS21, PSD3, PTP4A2, PTPRCAP, PXMP2, QSOX1, RAB13, RAD23B, RARRES2, RBP4,
REC8, RELB, RGS1, RGS10, RIN3, ROBO1, RPA3, RPS27L, RTN3, SCAND1, SCG5, SCRG1, SCUBE2, SEMA4C, SERF2, SERPINA3, SERPINE2, SERPINF1, SERPING1, SERTAD2, SFRP4, SIX1, SLC20A1, SLC6A15, SLC6A8,
SLC75A1, SLC7A8, SLC9A1, SLIT2, SMAD7, SNAI2, SOCS3, SOD3, SPOCK1, SRC, SRPX, SRRM2, STAB1, STXBP2, SULT1A1, SULT1A2, SYT11, TAF15, TENM3, THBS2, THBS4, TIMP1, TIMP3, TM4SF4, TMEM140,
TMT1A, TNIP1, TNK2, TPST1, TRANK1, TRAPPC3, TTR, TUBB2B, TWIST1, TXNDC9, TYMP, UAP1, UCHL1, UGDH, UGT2B15, UGT2B17, WDR19, WFDC1, WIPI2, WTAP, ZCCHC24, ZG16, ZNF423

Gene set: SA-1459172
